Organism: Homo sapiens
Source: Harmonizome dataset CMAP Signatures of Differentially Expressed Genes for Small Molecules
Set type: small molecule perturbation
Association: gene-small molecule associations by differential expression of gene following small molecule perturbation
Measurement: gene expression by microarray

Increased expression (98):
AAMDC, ACVR1B, ADPRM, AKR1C1, AKR1C2, ANKRD13C-DT, ARHGEF12, ARNT, ASPSCR1, ATG13, ATP2A2, ATP7A, CDC25C, CDC42BPA, CHRNB1, CLDN17, CNR2, COL1A1, COL6A1, CRIP1, CYP20A1, CYP2E1, DNAJA4, DNAJB5, DNASE1,
DTNA, ELP6, ERAP1, F3, FBXO31, FH, GLYR1, GPR137, HCAR3, HEG1, HNRNPA3P1, IFT54, IL17RC, IL1A, INA, IRF2BP1, ITSN1, KAT6A, KCTD2, KDELR3, KLHL24, KYNU, LINC03124, MAST2, MDM2,
MED25, MEIS2, MFAP3, MSRB2, MST1L, MYB, MYO1B, MYOF, NECAB2, NF1, NUMA1, NYNRIN, PARD6B, PCDHGB5, PDE4C, PHC3, PLCD1, PMS2P2, PPP4R4, PRKD3, RAD52, RBMS2, RIMS3, RIN2, RIN3,
RNF39, RYR2, SCUBE3, SIAH1, SKI, SLC24A1, SLC2A11, SPINK5, SRF, SRSF7, SZT2, TAOK2, TOP3A, TRIO, TYRP1, UBOX5, ZNF137P, ZNF318, ZNF34, ZNF428, ZNF862, ZSWIM1, ZW10

Decreased expression (99):
H2BC17 ACTG2 AUTS2 KREMEN2 ERCC2 ZNF701 GCA CASP3 IRF6 TAF1A GMIP NOD1 ZBTB44 RASSF1 OLFML2A LHPP CNGB3 TNFSF13 ZNF205 CGREF1 CALCOCO1 ODAD2 HMOX1 CAPN5 HSD17B14
GPR27 FAM114A2 STAG3L4 CPTP H2BC11 HDAC4 ZNF696 NAA50 ALS2CL MMP15 NOL6 PRAMEF11 OAS3 SLC25A28 TRMT2A CLCN6 POLH SETD1A SNAI2 FBXL2 CAPRIN2 TIMM50 CIC HPN ARID3B
XAB2 RHBDD3 PIM1 VEGFC XK OSMR COL4A5 TAOK1 RIN1 SLC68A1 TRAPPC14 PIP5K1C CWF19L1 SKA1 WDR91 DGCR11 HYI TNS2 SAYSD1 TNFSF9 GSTT1 CSF1R RPL23AP32 FADS2 TLN1
WDR25 SMPDL3B A4GALT ZNF652 ADAP2 ERN2 KLK5 NPTX1 CBX4 GRTP1 TPCN1 POLR3D ZNF35 SPAG7 NPIPB3 OSGIN1 OVOL1 KDM5C LRRC61 B9D2 KCTD7 CDC73 ATP13A2 NDRG4

Set: cefadroxil-3259
